# Pdcs Agonist Cpg Tlr7 GSE79272 1

Organism: Homo sapiens
Source: Enrichr library RNAseq Automatic GEO Signatures Human
Set type: genes differentially expressed between conditions of a GEO RNA-seq study

Up-regulated or higher (250):
ABCF1, ABTB2, ADGRL2, AHSA1, AKT2, AMBRA1, AMOTL2, ANKRD33B, ARHGEF3, ARPC1A, ASF1A, ATF7IP, ATP6V1H, AZIN1, B3GNT2, B4GALT5, BAZ1A, BCL2L11, BLVRA, BLZF1, BMI1, BTG3, BZW1, BZW1P2, C17orf67,
C19orf12, C21orf91, C5orf22, CARS1, CASP7, CCDC9, CCL3, CCL3L3, CCR7, CCSER2, CCT2, CD274, CD38, CDC73, CERS6, CFB, CFLAR, CHORDC1, CKB, CLEC2D, CLIC4, COPS4, CPAP, CPM, CSDE1,
CXCL10, DCTN4, DDX24, DENND4A, DHX58, DLD, DNAJA1, DTX3L, DYNLT1, ECPAS, EED, EHD4, EIF5, ELF4, ELL2, ELOA, ENDOD1, ESF1, EXOSC10, EXOSC9, FHL3, FNBP1L, FOXP1, FSD1L, FUBP1,
GABPB1, GCH1, GCLM, GCNT2, GDAP1, GMPR, GNG5, GNS, GPD2, GRSF1, GTPBP1, HELZ2, HERC5, HERC6, HIF1A, HSP90AA1, HSPA1A, HSPA8, HUWE1, HYCC1, IFI27, IFI35, IFIH1, IFIT1, IFIT2,
IFIT3, IFIT5, IFNA1, IFNA13, IFNA14, IFNA16, IFNA2, IFNA21, IFNA4, IFNA5, IFNA7, IFNA8, IFNB1, IGFBP4, JADE3, KIAA0040, KPNB1, L2HGDH, LHX2, LMNB1, LRRC3, LRRC42, MACC1, MAIP1, MAML2,
MAPK6, MASTL, MIER1, MKX, MRPL32, N4BP1, NAA25, NAMPT, NCOA7, NFKB1, NMB, NMI, NOC3L, NRAS, NRBP1, NRIP1, NT5C3A, NUDCD1, NUP153, OASL, ORMDL2, PARP12, PCM1, PDE7A, PHF11,
PLSCR1, PML, PNPT1, POMP, PPP2R2A, PRPF3, PSMA2, PSMA6, PSMC6, PSMD1, PSMD11, PSMD12, RAB18, RAB9A, RANGAP1, RASGRP3, RDX, REL, RIGI, RIT1, RNF115, RNF144B, RNF19B, RP11-75L1.2, RRAGC,
RTCB, SAMD9, SAT1, SEC24A, SELENOT, SERPINB1, SHFL, SLAMF7, SLC35A4, SLC38A5, SLC6A9, SLC71A1, SMARCA1, SMARCD1, SMS, SNX11, SNX6, SP100, SP140L, SPATS2L, SPPL2A, SPRYD4, SQSTM1, ST8SIA4, STAT3,
STAU1, STEEP1, STK3, STK4, STX17, TAC1, TANK, TARS1, TBK1, TDRD7, TENT4A, TFG, TICAM1, TIPIN, TLK2, TMCC3, TMEM131, TNFSF10, TNPO1, TNPO2, TNPO3, TOR1B, TP53BP2, TRAF1, TRAFD1,
TRAK2, TRANK1, TRIM21, TRIM26, TRIP12, TRPC4AP, TSLIG3A, TXNRD1, UBAP2, UBE2A, UBE2Z, UBR4, UBR5, USP14, USP15, WBP4, WDFY1, WDR75, XPO5, XRCC5, XRN1, ZCCHC2, ZDHHC16, ZNFX1, ZNG1B

Down-regulated or lower (250):
ACAP1, ADA2, ADCY7, ALDH2, AMPD2, ANGEL1, ANTXR2, AP1S2, APBB1IP, APLN, APP, ARHGAP4, ARHGAP9, ARRB2, ATP2B4, ATPAF2, BICD2, BIN1, BRI3BP, BTK, BTLA, C12orf75, C1orf162, CAT, CCDC28A,
CCDC69, CD300A, CD302, CD37, CERK, CHMP1B, CREBL2, CRTAP, CRYBG3, CSF2RA, CST3, CTB-133G6.1, CTDSP2, CUX1, CXCR3, CYBA, DAB2, DAPK1, DAPK2, DBNDD2, DEF6, DENND1C, DGKZ, DNAJC4, DNM2,
DOCK2, DRAM2, EIF3L, ERCC1, ERLIN2, ESYT2, FAM78A, FBL, FBXO41, FCER1G, FCGRT, FES, FGD3, FHOD1, FLI1, FOXK1, FURIN, FXYD5, GGA2, GIT2, GLIPR1, GMFG, GNA15, GNG7, GPSM3,
GPX1, GRAMD4, GRK2, GSN, HACD2, HEATR5B, HERC1, HEXB, HIP1, HPS3, HS6ST1, IFNAR2, IL16, IL6R, IMPA2, INPP4A, ITGB2, JAML, KCNAB2, KCNK10, KCTD12, KIAA0930, KIAA2013, KLF7, KLHL36,
LAIR1, LAMTOR4, LDLRAD4, LIMD1, LIMD2, LPCAT1, LPGAT1, LRRK1, LTA4H, LTK, MACROH2A1, MAP2K3, MAP3K2, MAP4K1, MAPK14, MARCHF1, MBNL2, MBP, MKKS, MMRN1, MOB3A, MSI2, MTCL2, MTURN, MXD4,
MYCBP, NADSYN1, NAGA, NBEAL2, NDRG1, NDRG3, NUDT3, NUP210, OPRL1, ORAI3, OSBPL11, OTULINL, P2RX1, PACS2, PAGR1, PARVG, PCED1B, PDLIM2, PHF2, PI4KA, PLEC, PPM1F, PPM1J, PPM1M, PRKCB,
PRKCSH, PROC, PSAP, PTPN6, PTPRE, PYCARD, RAP1GAP2, RASSF5, RBL2, RCSD1, RGL2, RGS19, RNASE6, RNASEL, RNF130, RNF166, RNF44, RPL13A, RPL23, RPL26, RPL29, RPL3, RPL34, RPL37, RPL7A,
RPRD1A, RPS10, RPS11, RPS15A, RPS3A, RPS6KA1, RPS6KA2, RRM2B, S100A3, S100A4, S1PR4, SAMHD1, SARAF, SASH3, SBF1, SCARB1, SCN9A, SEPTIN9, SERPINF1, SH3BGRL3, SH3BP4, SKAP2, SLC19A1, SLC23A2, SLC33A1,
SLC35H1, SLC66A2, SLC7A6, SLC8B1, SNRNP25, SNRPN, SOCS7, SUN2, SUSD6, SYK, TADA2B, TAGLN2, TBC1D14, TBC1D2B, TBC1D5, TBC1D9, TFAP4, TGFBR2, TIMP2, TMEM109, TMT1A, TNFRSF14, TNFRSF21, TOP2B, TPST2,
TRABD, TRAF3IP3, TRAK1, TRERF1, TRIM8, TSHZ1, TTC13, TTC24, TTC3, TTYH2, TYROBP, UCP2, VAMP8, VCL, VEGFB, VPS26B, VPS36, VSIR, WDR37, WDR54, ZBTB44, ZDHHC8, ZFP36L2, ZNF652, ZNHIT1

Study: GSE79272
